Organism: Homo sapiens
Source: Enrichr library LINCS L1000 Chem Pert
Set type: genes differentially expressed after treatment with a drug or compound
Resource: https://clue.io/

Up-regulated or higher (43):
- CEP72 (centrosomal protein 72)
- FCER1G (Fc epsilon receptor Ig)
- RPA2 (replication protein A2)
- BEX4 (brain expressed X-linked 4)
- SOX11 (SRY-box transcription factor 11)
- TBXA2R (thromboxane A2 receptor)
- FAM234B (family with sequence similarity 234 member B)
- ZNF148 (zinc finger protein 148)
- CACTIN (cactin, spliceosome C complex subunit)
- INTS9 (integrator complex subunit 9)
- GNL3L (G protein nucleolar 3 like)
- AKR1C3 (aldo-keto reductase family 1 member C3)
- SPDL1 (spindle apparatus coiled-coil protein 1)
- CRYGA (crystallin gamma A)
- APOE (apolipoprotein E)
- IL16 (interleukin 16)
- CTRB2 (chymotrypsinogen B2)
- ATP6V0C (ATPase H+ transporting V0 subunit c)
- DCAF11 (DDB1 and CUL4 associated factor 11)
- ISYNA1 (inositol-3-phosphate synthase 1)
- CCHCR1 (coiled-coil alpha-helical rod protein 1)
- TAOK2 (TAO kinase 2)
- GLO1 (glyoxalase I)
- BIRC3 (baculoviral IAP repeat containing 3)
- CAV2 (caveolin 2)
- MTMR7 (myotubularin related protein 7)
- ADRA1A (adrenoceptor alpha 1A)
- AKR1C2 (aldo-keto reductase family 1 member C2)
- BAZ2A (bromodomain adjacent to zinc finger domain 2A)
- ADH5 (alcohol dehydrogenase 5 (class III), chi polypeptide)
- NEUROG3 (neurogenin 3)
- PHKB (phosphorylase kinase regulatory subunit beta)
- TRAM2 (translocation associated membrane protein 2)
- ATG4A (autophagy related 4A cysteine peptidase)
- SMYD3 (SET and MYND domain containing 3)
- QKI (QKI, KH domain containing RNA binding)
- TAFAZZIN (tafazzin, phospholipid-lysophospholipid transacylase)
- ACSF2 (acyl-CoA synthetase family member 2)
- FBXO9 (F-box protein 9)
- CRYGC (crystallin gamma C)
- JPT2 (Jupiter microtubule associated homolog 2)
- EMC7 (ER membrane protein complex subunit 7)
- CRYGB (crystallin gamma B)

Down-regulated or lower (28):
- ANKRD36BP2 (ankyrin repeat domain 36B pseudogene 2)
- BABAM2 (BRISC and BRCA1 A complex member 2)
- BCAR3 (BCAR3 adaptor protein, NSP family member)
- CAPNS1 (calpain small subunit 1)
- CDK4 (cyclin dependent kinase 4)
- CNOT4 (CCR4-NOT transcription complex subunit 4)
- COPB2 (coat protein complex I subunit beta 2)
- CPNE6 (copine 6)
- EPRS1 (glutamyl-prolyl-tRNA synthetase 1)
- FEN1 (flap structure-specific endonuclease 1)
- FERMT2 (FERM domain containing kindlin 2)
- GIPC1 (GIPC PDZ domain containing family member 1)
- GREM2 (gremlin 2, DAN family BMP antagonist)
- HFE (homeostatic iron regulator)
- LSR (lipolysis stimulated lipoprotein receptor)
- MAPKAPK2 (MAPK activated protein kinase 2)
- NRAS (NRAS proto-oncogene, GTPase)
- NUS1P3 (NUS1 pseudogene 3)
- RECK (reversion inducing cysteine rich protein with kazal motifs)
- RPL39L (ribosomal protein L39 like)
- RUVBL1 (RuvB like AAA ATPase 1)
- SYPL1 (synaptophysin like 1)
- TGFBR2 (transforming growth factor beta receptor 2)
- TPD52L2 (TPD52 like 2)
- TRIM2 (tripartite motif containing 2)
- ZNF821 (zinc finger protein 821)
- ZNF862 (zinc finger protein 862)
- ZNF91 (zinc finger protein 91)

Gene set: CPC009 PC3 24H-BRD-K97534490-10.0
